# BRD-A84189516_-666_MCF7_24.0_h_10.0_um

Organism: Homo sapiens
Source: Harmonizome dataset LINCS L1000 CMAP Signatures of Differentially Expressed Genes for Small Molecules
Set type: small molecule perturbation
Association: gene-small molecule associations by differential expression of gene following small molecule perturbation
Measurement: gene expression by L1000 assay

Increased expression (65):
1060P11.3, ABCC10, ADORA2B, AMIGO2, ARNT2, ASS1, BLNK, CA1, CA2, CAPN2, CCNA1, CD44, CDC42EP3, CDKN1A, CPA3, CSRP1, DENND1B, DIPK1A, DLK1, DPYSL3, FNBP1, FOSL1, GABBR2, GADD45A, GATA6,
GDPD5, H1-2, H2AC6, H2BC12L, H2BC21, H2BC5, H2BC8, HS2ST1, IER5, INHBB, IPO13, KCTD12, LIMCH1, MEG3, MEIS2, MICAL2, MTSS1, NPTX2, NVL, OSBPL10, P3H2, PDLIM3, PHLDA1, PLA2G4A, PTX3,
RFTN1, RGCC, RNASE6, S100A8, S100A9, SERPINE2, SRGN, STAR, SUSD4, TIMP1, TMEM158, TNFRSF21, VEGFA, WT1, ZNF91

Decreased expression (61):
DCK, DDX3Y, RETREG1, CRTAP, SLC37A4, HOXC6, UGCG, IMPA2, AKAP7, AURKB, EIF1AY, SORD, MSX1, CCNF, ALDH1A1, RNASE4, ADH1B, MUC1, CDCA4, KDM5D, TCN1, PTGES, ANK3, FMO2, NOTCH2,
UBE2C, CCNA2, CDK1, QDPR, DTL, MUC5AC, TCIM, FIS1, FEN1, HADH, WFDC2, TRAPPC4, LRIG1, TOP2A, PLTP, LACTB2, AKR1C3, XBP1, PPIF, CXCL5, HOXC10, AKR1B1, TUBB, TACC3, RPS5,
MKI67, CHEK2, TACSTD2, CPNE3, TNFAIP6, DDX17, TMPO, MELK, PIK3R1, USP1, KIF2C
